Gene list: CRCGN008_HEPG2_24H:H07
Species: Homo sapiens
Database: Harmonizome dataset Carcinogenome Chemical Perturbation Carcinogenicity Signatures
Description: tiabendazole 40.2 um perturbation at 24 h in HEPG2 (Carcinogenome)
Set type: small molecule perturbation
Association: gene-small molecule perturbation associations by differential expression of gene following small molecule perturbation
Measurement: gene expression by L1000 assay

Increased expression (50):
- CHN1 (chimerin 1)
- RPL39L (ribosomal protein L39 like)
- EPHB2 (EPH receptor B2)
- ST3GAL5 (ST3 beta-galactoside alpha-2,3-sialyltransferase 5)
- MYLK (myosin light chain kinase)
- GNAI1 (G protein subunit alpha i1)
- INPP4B (inositol polyphosphate-4-phosphatase type II B)
- E2F2 (E2F transcription factor 2)
- ABCC5 (ATP binding cassette subfamily C member 5)
- NOTCH1 (notch receptor 1)
- EAPP (E2F associated phosphoprotein)
- DNAJB2 (DnaJ heat shock protein family (Hsp40) member B2)
- NMU (neuromedin U)
- ATP11B (ATPase phospholipid transporting 11B (putative))
- STIMATE (STIM activating enhancer)
- P4HTM (prolyl 4-hydroxylase, transmembrane)
- HLA-DRA (major histocompatibility complex, class II, DR alpha)
- PEX11A (peroxisomal biogenesis factor 11 alpha)
- CCDC85B (coiled-coil domain containing 85B)
- SNAP25 (synaptosome associated protein 25)
- GNA15 (G protein subunit alpha 15)
- F3 (coagulation factor III, tissue factor)
- FXYD7 (FXYD domain containing ion transport regulator 7)
- JADE2 (jade family PHD finger 2)
- CEBPD (CCAAT enhancer binding protein delta)
- DEFA6 (defensin alpha 6)
- PARL (presenilin associated rhomboid like)
- KIF20A (kinesin family member 20A)
- VWA1 (von Willebrand factor A domain containing 1)
- PIK3C2B (phosphatidylinositol-4-phosphate 3-kinase catalytic subunit type 2 beta)
- BPHL (biphenyl hydrolase like)
- VSNL1 (visinin like 1)
- STRA6 (signaling receptor and transporter of retinol STRA6)
- BTK (Bruton tyrosine kinase)
- P2RY2 (purinergic receptor P2Y2)
- ALG9 (ALG9 alpha-1,2-mannosyltransferase)
- GALT (galactose-1-phosphate uridylyltransferase)
- CEP57 (centrosomal protein 57)
- TGFB3 (transforming growth factor beta 3)
- RNF186 (ring finger protein 186)
- HABP4 (hyaluronan binding protein 4)
- FAM168B (family with sequence similarity 168 member B)
- RGCC (regulator of cell cycle)
- ANO1 (anoctamin 1)
- TNFRSF1B (TNF receptor superfamily member 1B)
- SYNGR3 (synaptogyrin 3)
- CHAC1 (ChaC glutathione specific gamma-glutamylcyclotransferase 1)
- EIF2B5 (eukaryotic translation initiation factor 2B subunit epsilon)
- THEM6 (thioesterase superfamily member 6)
- LRCH3 (leucine rich repeats and calponin homology domain containing 3)

Decreased expression (35):
KDM3A, ANKRD10, PCNA, TSPAN4, IARS2, TM9SF3, SPAG4, CDC20, PKIG, G3BP1, CHIC2, FGFR4, ATF5, DYRK3, HSPA8, FOS, TENT4A, DCK, PDIA5, MAP1LC3B, KRT18, MTHFD2L, ARPC5, FCHO1, DRC9,
CLIC2, DPYSL2, ARID5B, DHRS7, ABI1, TPK1, HNMT, CDKN2AIP, GOLT1B, BMP2
